# ZNF697

Organism: Homo sapiens
Source: Harmonizome dataset CM4AI KOLF21J CRISPRi Gene Perturbation Atlas
Set type: gene perturbation
Association: gene-gene perturbation associations by differential expression of gene A following perturbation of gene B
Measurement: gene expression by RNA-seq

zinc finger protein 697 (NCBI Entrez Gene Database, 90874)

Increased expression (228):
ARMCX5-GPRASP2, PCDHA7, ITGB2, MINDY4B, CDK20, SCN3A, KCNE1, BRINP3, PECAM1, DQX1, LMO1, CERKL, FAM228A, GIMAP2, SMKR1, DLK1, KY, XKR3, PPP1R14C, SPI1, MGP, DNAH2, TRAF3IP3, SAG, ACER1,
ACKR5, BDKRB2, GHRH, CYP4F12, PTGFR, PITX2, SPINT3, GPR21, OR51M1, MAGEC3, SPATA25, MS4A15, HMX3, NR4A3, RNF133, BMP5, OR52E5, MUC20, GPR101, MISP, C16orf54, CD69, ABCC12, PODN, RGPD3,
TMEM217, NMUR2, TUBB8, ZNF716, LIPK, NKX2-6, NKX2-5, PTPRH, TNFRSF19, LRTM3, BEST3, C10orf62, MSX1, OR2A12, S1PR4, IL4, BHLHA9, MYH13, LEF1, SLC9A4, LRRC73, IZUMO4, PRKAG3, SLCO1B3, FETUB,
DSG3, OR2J2, CSAG1, IL5RA, SIRPB2, RIMBP2, DPEP2, SYT15, FGL2, IGFL3, MS4A5, CTRC, SLC6A2, DYNAP, CD274, PLCH2, FMR1NB, PTPN20, EFCAB3, RGS8, CT55, TRARG1, CLEC1A, RSAD2, AKR1B15,
KCNK9, GLYATL3, APOD, CIMIP7, MSANTD5, TIGIT, MCIDAS, ERMN, LOC122526780, TMEM273, KLHL1, LRRC15, SIRPG, EGR3, HRCT1, CABP7, C7orf33, LHFPL7, KCNN4, MUC17, PCDHGA2, POU2AF1, INSM1, NFILZ, PRTN3,
ODAPH, CDHR5, SPATA19, ZBED6, GALNT15, RTN4RL1, ZNF831, AVPR1B, OR52N1, ALLC, SLX1A, GOLGA8J, AMDHD1, CD300LF, CORO6, TAS2R43, LY6G6C, GPR17, OXER1, GBP3, STOML3, OSR1, SEPTIN14, NUTM2B, RUFY4,
OR1B1, LORICRIN, CIDEA, PLEKHS1, ADGRF4, POTEE, MMP1, PCDHAC2, CXorf49C, WNT10B, LRRC74B, RNF224, PEX19, MCM9, FAM20C, PARPBP, ZFHX2, STX19, OR6A2, C17orf114, LUC7L3, NAA16, LRRC4, FAM8A1, NAALAD2,
AKIRIN1, SARAF, GNG8, DBH, PRDM16, ACE2, APOE, ASB6, ATL1, CD79B, TMF1, SOCS2, MVB12B, CIZ1, HELQ, COL4A6, ACTL6A, NUDT16, LSAMP, ANK2, OSBPL9, FOXN4, TPPP, MARK4, FBXL4,
LZTFL1, PPP4R2, BNC1, SLC22A9, CHADL, TAF1, SASS6, DMTF1, POFUT2, ATP6V1C1, ARHGAP11B, H4C3, IFRD1, EXO5, HEMK1, PAQR4, ZNF555, DNAJB14, PLCD1, ZNF114, ZNF66, TNKS, VWC2, ZC2HC1C, DAPK3,
JAKMIP2, CECR2, ITGAE

Decreased expression (113):
- ZNF225 (zinc finger protein 225)
- LINC02983 (long independently transcribed non-coding RNA 2983)
- NPIPA7 (nuclear pore complex interacting protein family member A7)
- ZNF706 (zinc finger protein 706)
- TMSB15C (thymosin beta 15C)
- SMCO4 (single-pass membrane protein with coiled-coil domains 4)
- PTGDS (prostaglandin D2 synthase)
- HAO2 (hydroxyacid oxidase 2)
- ZMYND12 (zinc finger MYND-type containing 12)
- TMOD4 (tropomodulin 4)
- CPHXL (cytoplasmic polyadenylated homeobox like)
- GFI1B (growth factor independent 1B transcriptional repressor)
- DNAJB13 (DnaJ heat shock protein family (Hsp40) member B13)
- FGF10 (fibroblast growth factor 10)
- CD22 (CD22 molecule)
- TGM6 (transglutaminase 6)
- CCNB3 (cyclin B3)
- GABRA2 (gamma-aminobutyric acid type A receptor subunit alpha2)
- KCNMB1 (potassium calcium-activated channel subfamily M regulatory beta subunit 1)
- TAS1R1 (taste 1 receptor member 1)
- PTGER1 (prostaglandin E receptor 1)
- DLK2 (delta like non-canonical Notch ligand 2)
- HIGD1C (HIG1 hypoxia inducible domain family member 1C)
- SPRR2F (small proline rich protein 2F)
- LURAP1L (leucine rich adaptor protein 1 like)
- C1QL3 (complement C1q like 3)
- CIROZ (ciliated left-right organizer protein containing ZP-N domains)
- KLF9 (KLF transcription factor 9)
- SCNN1B (sodium channel epithelial 1 subunit beta)
- FAM240C (family with sequence similarity 240 member C)
- AKR7A3 (aldo-keto reductase family 7 member A3)
- ADCY4 (adenylate cyclase 4)
- IL1A (interleukin 1 alpha)
- C20orf204 (chromosome 20 open reading frame 204)
- DYDC1 (DPY30 domain containing 1)
- HSD17B13 (hydroxysteroid 17-beta dehydrogenase 13)
- PURB (purine rich element binding protein B)
- BMP1 (bone morphogenetic protein 1)
- FAT2 (FAT atypical cadherin 2)
- RBP1 (retinol binding protein 1)
- PCSK4 (proprotein convertase subtilisin/kexin type 4)
- NOP2 (NOP2 nucleolar protein)
- HBQ1 (hemoglobin subunit theta 1)
- MOCS2 (molybdenum cofactor synthesis 2)
- ZNF473 (zinc finger protein 473)
- DHX29 (DExH-box helicase 29)
- TRPV4 (transient receptor potential cation channel subfamily V member 4)
- MRC2 (mannose receptor C-type 2)
- HIPK1 (homeodomain interacting protein kinase 1)
- POLG2 (DNA polymerase gamma 2, accessory subunit)
- SEMA3B (semaphorin 3B)
- DXO (decapping exoribonuclease)
- SEC14L6 (SEC14 like lipid binding 6)
- FAM114A1 (family with sequence similarity 114 member A1)
- CEP68 (centrosomal protein 68)
- EFEMP1 (EGF-like fibulin extracellular matrix protein 1)
- GAPDH (glyceraldehyde-3-phosphate dehydrogenase)
- DTX3L (deltex E3 ubiquitin ligase 3L)
- MFAP4 (microfibril associated protein 4)
- WNK4 (WNK lysine deficient protein kinase 4)
- RHCE (Rh blood group CcEe antigens)
- MRPS15 (mitochondrial ribosomal protein S15)
- NOP14 (NOP14 nucleolar protein)
- PRUNE2 (prune homolog 2 with BCH domain)
- FKBP7 (FKBP prolyl isomerase 7)
- NCAPH (non-SMC condensin I complex subunit H)
- ADD3 (adducin 3)
- ARHGAP10 (Rho GTPase activating protein 10)
- SRI (sorcin)
- RRP8 (ribosomal RNA processing 8)
- AFAP1L2 (actin filament associated protein 1 like 2)
- NPM1 (nucleophosmin 1)
- ZNF410 (zinc finger protein 410)
- PCDHB14 (protocadherin beta 14)
- SAYSD1 (SAYSVFN motif domain containing 1)
- CCDC159 (coiled-coil domain containing 159)
- PLA2G4A (phospholipase A2 group IVA)
- CCDC117 (coiled-coil domain containing 117)
- BLOC1S5 (biogenesis of lysosomal organelles complex 1 subunit 5)
- DNAJC30 (DnaJ heat shock protein family (Hsp40) member C30)
- CDC42BPA (CDC42 binding protein kinase alpha)
- DCAF11 (DDB1 and CUL4 associated factor 11)
- RAF1 (Raf-1 proto-oncogene, serine/threonine kinase)
- ZNF615 (zinc finger protein 615)
- MIER3 (MIER family member 3)
- RPIA (ribose 5-phosphate isomerase A)
- GEMIN4 (gem nuclear organelle associated protein 4)
- CDK2 (cyclin dependent kinase 2)
- DNAJB6 (DnaJ heat shock protein family (Hsp40) member B6)
- TVP23A (trans-golgi network vesicle protein 23 homolog A)
- TBC1D24 (TBC1 domain family member 24)
- SLC14A2 (solute carrier family 14 member 2)
- LOC114841035 (uncharacterized LOC114841035)
- NPM2 (nucleophosmin/nucleoplasmin 2)
- APLP2 (amyloid beta precursor like protein 2)
- ABTB1 (ankyrin repeat and BTB domain containing 1)
- DNAAF19 (dynein axonemal assembly factor 19)
- CIITA (class II major histocompatibility complex transactivator)
- UBAC1 (UBA domain containing 1)
- PARP10 (poly(ADP-ribose) polymerase family member 10)
- NPIPB7 (nuclear pore complex interacting protein family member B7)
- SFTPD (surfactant protein D)
- ZNF586 (zinc finger protein 586)
- SLC26A8 (solute carrier family 26 member 8)
- AMACR (alpha-methylacyl-CoA racemase)
- RYR3 (ryanodine receptor 3)
- BCKDHB (branched chain keto acid dehydrogenase E1 subunit beta)
- UBXN2A (UBX domain protein 2A)
- MESP2 (mesoderm posterior bHLH transcription factor 2)
- GLYCTK (glycerate kinase)
- ELF2 (E74 like ETS transcription factor 2)
- MRPL55 (mitochondrial ribosomal protein L55)
- GPS1 (G protein pathway suppressor 1)
